Gene list: LJP006 HME1 24H-canertinib-0.37
Species: Homo sapiens
Database: Enrichr library LINCS L1000 Chem Pert
Set type: genes differentially expressed after treatment with a drug or compound
Resource: https://clue.io/

Up-regulated or higher (114):
ABHD4 AKR1B10 AKR1C2 ALDH1A1 ALDH2 ALDH3A2 ALDOC AOPEP ASS1 BLVRB BSG BST2 BTG2 C1R C1S CAT CCDC92 CCNB1IP1 CD24 CDH3 CDKN1B CDKN1C CEBPD CFB CLU
CREG1 CRYAB CTSD CYP4B1 DCN EFEMP1 EFNA1 EGFR ELF3 EPHX1 FBLN1 FMO2 FRZB FZD2 GAA GBP1 GBP2 GCLC GPNMB GRN HMOX1 HOXA5 HSPB1 ID3 IDS
IFI30 IFI44L IFI6 IFIT1 IFIT3 IFITM2 IGFBP2 IKBKE IRF1 KCTD5 LAMP2 LEPR LEPROT LGALS3BP LIMCH1 LMOD1 MAB21L1 MARCHF6 MATN2 MEIS1 MID1 MINDY1 MPZL1 MVP MX2
MXI1 NFKBIA NQO1 NUPR1 OLFML2A OSR2 PDGFD PDGFRB PHGDH PLAAT4 PSMB9 PTGDS PTN RARRES1 SCNN1A SCPEP1 SELENBP1 SERPING1 SH3BGRL SQSTM1 STAT1 STAT3 SULT1A1 SVEP1 TIMP3
TKT TMT1A TNFAIP2 TNFSF10 TNS3 TP53 TP63 TRIM16 TSC22D3 TXNRD1 UBE2L6 VAV3 ZMIZ1 ZNF395

Down-regulated or lower (73):
DKK1 SLC25A32 PHLDA1 HDGFL3 DUSP4 HMGA1 MALL ETV5 PSMD1 SPRY2 BHLHE40 RASA1 TXNDC9 MMP1 PSMD2 CDC42 HMGA2 CD44 DUSP5 TSPAN13 HBEGF MFAP5 MAP4K4 SPOCK1 PTGS2
IL1B ITGA6 UAP1 STX1A G0S2 PLAUR SORL1 SERPINE2 MMP10 SPRY4 TGFBR2 SH2B3 TNFAIP6 ACOT7 IL1R2 NT5E HSPA8 ACAT2 STEAP1 PMEPA1 ITGB5 ETV1 PNP CAMK2N1 RAI14
RRM2 BCL2A1 PITPNC1 TMEM158 IL13RA2 PRSS3 ACSL3 GAL CADM1 CDCP1 PHLDA2 RRS1 DUSP6 SLC20A1 IER3 STC1 SMAGP TFPI2 INHBA ENPP1 ANXA3 DOCK4 CCND1
